# CRCGN015_HEPG2_48H:E10

Organism: Homo sapiens
Source: Harmonizome dataset Carcinogenome Chemical Perturbation Carcinogenicity Signatures
Set type: small molecule perturbation
Association: gene-small molecule perturbation associations by differential expression of gene following small molecule perturbation
Measurement: gene expression by L1000 assay

4,4'-methylene-bis(2-methyl?aniline) 100.97 um perturbation at 48 h in HEPG2 (Carcinogenome)

Increased expression (74):
BAX PRR15L HIKESHI FPGS EIF4EBP1 TRIB3 VAT1 STOML2 TRIB1 MTHFD2 FAH POP5 DHRS4 HSPBAP1 IKBKE PYCARD SERPINB8 CNDP2 SMIM5 IL32 GCNT3 PNPO TMEM135 GIPC2 TPCN1
TLCD3A TRIM15 GRAMD4 RIC8B SQSTM1 GPX2 LACTB2 SLC67A1 DDIT4 CARD9 FES MTMR6 GK YARS1 DNMT3A HSD17B11 ASNS TRMT1L HKDC1 CORO2A SPAG1 APOL6 SULT1C4 NFE2L3 SLC3A2
ZW10 VPS33A CERS6 ATF4 CHEK2 AEN SULT1A2 ARHGEF28 PCTP PLGRKT TRIM37 NT5C RAB11FIP1 AACS SLC38A6 TXNRD1 GATAD2A TMEM147 UBXN8 HEATR3 MAPKAPK3 PEPD SERPINB1 GAB2

Decreased expression (160):
PSMD10, CALM2, GNAS, HEATR1, MTERF3, HSP90AA1, PABPC1, UBA52, SRSF4, HMGN2, IKZF3, KRT36, CAPN6, TUBA1C, TUBA1B, TAF7L, RPLP2, RPL19, NDUFS5, SRP9, STMN1, SRP14, CSRP2, NUP85, ZNF148,
CYP3A43, TCL1A, CCNB1, IL2, RPL3, UBE2C, RPL38, RCAN3, TUBA1A, NCAM2, TLL1, ZNF132, NCAPD2, BFSP2, RASSF8, ZNF211, SELE, ZNF350, NR2C2, ENY2, ACTG1, MTSS2, ERGIC2, GABRA6, H2BC6,
NRTN, MTMR10, RPL27A, GAPDHS, CXADR, CFHR5, CHCHD7, CXCR5, KLF12, MFAP1, PAGE4, PTMA, SLC45A2, HMGB1, YBX1, NELFCD, IGFBP7, SLC30A4, SLC25A3, MS4A1, LEMD3, KIAA0040, UBR7, POPDC2, PRELID3B,
NRG2, H3-3A, RIT2, KCNF1, LEFTY1, MORF4L2, LOC100533997, EPHA5, UBC, SPARC, MYT1L, ADARB2, LECT2, NALF1, EZH2, GDF10, SLBP, KMT2D, RPL4, COX6C, ZXDA, ZNF304, ZP2, RPS11, RNF32,
RIMS1, FGF14, SGTA, CCKBR, PPIH, STAP1, RORB, TAF9B, RPN2, ZFY, PUM1, IP6K1, CHCHD2, PRKD3, ORAI2, TACC3, SLIT2, CCDC177, UFD1, GJD3, RPL30, HSPA1L, CD81, RBMY1J, EDDM3B,
CBFA2T3, RPS20, PPP1R3A, UBXN2B, PLEKHA2, TUBA3E, EFNB2, GRM1, LATS1, KLHL11, GDF9, ZNF37A, FBXO34, TCEAL4, MTA2, PBOV1, TRPM1, CPAMD8, SCN7A, SEC62, PLCB4, ZNF334, TMA7, ZNF324, CYB5R3,
SLITRK3, RPL36A, ZNF287, SF3A3, ZNF460, EEF2, ZNF432, CRISP1, ADAM7, CDADC1
